Organism: Homo sapiens
Source: Enrichr library LINCS L1000 Chem Pert
Set type: genes differentially expressed after treatment with a drug or compound
Resource: https://clue.io/

Up-regulated or higher (109):
- JUND (JunD proto-oncogene, AP-1 transcription factor subunit)
- PERP (p53 apoptosis effector related to PMP22)
- APOD (apolipoprotein D)
- DYNLRB1 (dynein light chain roadblock-type 1)
- IDS (iduronate 2-sulfatase)
- RGS5 (regulator of G protein signaling 5)
- MYO1C (myosin IC)
- SCN3A (sodium voltage-gated channel alpha subunit 3)
- WDTC1 (WD and tetratricopeptide repeats 1)
- BACE2 (beta-secretase 2)
- EDN1 (endothelin 1)
- ACKR3 (atypical chemokine receptor 3)
- ARMCX1 (armadillo repeat containing X-linked 1)
- SFXN3 (sideroflexin 3)
- WIPI1 (WD repeat domain, phosphoinositide interacting 1)
- SPATA20 (spermatogenesis associated 20)
- CALCOCO1 (calcium binding and coiled-coil domain 1)
- PXDC1 (PX domain containing 1)
- GNAI1 (G protein subunit alpha i1)
- SYNE2 (spectrin repeat containing nuclear envelope protein 2)
- PIK3IP1 (phosphoinositide-3-kinase interacting protein 1)
- PTER (phosphotriesterase related)
- ANKRD36B (ankyrin repeat domain 36B)
- DAAM1 (dishevelled associated activator of morphogenesis 1)
- LGALS3 (galectin 3)
- ZNF91 (zinc finger protein 91)
- IDH1 (isocitrate dehydrogenase (NADP(+)) 1)
- FZD6 (frizzled class receptor 6)
- PXDN (peroxidasin)
- MN1 (MN1 proto-oncogene, transcriptional regulator)
- TNFSF10 (TNF superfamily member 10)
- GRN (granulin precursor)
- RASGRP1 (RAS guanyl releasing protein 1)
- TUBA1A (tubulin alpha 1a)
- PLEKHA5 (pleckstrin homology domain containing A5)
- GLRX (glutaredoxin)
- DMTF1 (cyclin D binding myb like transcription factor 1)
- OBSL1 (obscurin like cytoskeletal adaptor 1)
- CCNG2 (cyclin G2)
- MEIS1 (Meis homeobox 1)
- PCMTD2 (protein-L-isoaspartate (D-aspartate) O-methyltransferase domain containing 2)
- UCP2 (uncoupling protein 2)
- CTSA (cathepsin A)
- SNHG32 (small nucleolar RNA host gene 32)
- LCN2 (lipocalin 2)
- GRAMD2B (GRAM domain containing 2B)
- TPP1 (tripeptidyl peptidase 1)
- TUG1 (taurine up-regulated 1)
- RUNX1 (RUNX family transcription factor 1)
- ATP9A (ATPase phospholipid transporting 9A)
- CHAC1 (ChaC glutathione specific gamma-glutamylcyclotransferase 1)
- MVP (major vault protein)
- IGBP1 (immunoglobulin binding protein 1)
- CP (ceruloplasmin)
- ZKSCAN1 (zinc finger with KRAB and SCAN domains 1)
- ADGRF5 (adhesion G protein-coupled receptor F5)
- LOC399491
- MOAP1 (modulator of apoptosis 1)
- RETREG1 (reticulophagy regulator 1)
- MAOB (monoamine oxidase B)
- SGK1 (serum/glucocorticoid regulated kinase 1)
- CST3 (cystatin C)
- KRIT1 (KRIT1 ankyrin repeat containing)
- KLHL24 (kelch like family member 24)
- DEPP1 (DEPP autophagy regulator 1)
- ISG15 (ISG15 ubiquitin like modifier)
- WFDC2 (WAP four-disulfide core domain 2)
- SLC38A1 (solute carrier family 38 member 1)
- ERBB3 (erb-b2 receptor tyrosine kinase 3)
- BMP7 (bone morphogenetic protein 7)
- CCN2 (cellular communication network factor 2)
- CD55 (CD55 molecule (Cromer blood group))
- ANGPTL2 (angiopoietin like 2)
- DYNLT3 (dynein light chain Tctex-type 3)
- DAB2 (DAB adaptor protein 2)
- ALDH2 (aldehyde dehydrogenase 2 family member)
- GPATCH8 (G-patch domain containing 8)
- TRIM2 (tripartite motif containing 2)
- COL9A2 (collagen type IX alpha 2 chain)
- PPP1R3C (protein phosphatase 1 regulatory subunit 3C)
- FOXO4 (forkhead box O4)
- GALNT6 (polypeptide N-acetylgalactosaminyltransferase 6)
- MTUS1 (microtubule associated scaffold protein 1)
- SLC38A2 (solute carrier family 38 member 2)
- ADCY1 (adenylate cyclase 1)
- IRF9 (interferon regulatory factor 9)
- DUSP10 (dual specificity phosphatase 10)
- SOX4 (SRY-box transcription factor 4)
- CAPG (capping actin protein, gelsolin like)
- SORBS3 (sorbin and SH3 domain containing 3)
- FOXN3 (forkhead box N3)
- SPRY1 (sprouty RTK signaling antagonist 1)
- SYT17 (synaptotagmin 17)
- YPEL5 (yippee like 5)
- C14orf132 (chromosome 14 open reading frame 132)
- CD9 (CD9 molecule)
- QPRT (quinolinate phosphoribosyltransferase)
- QARS
- GNG11 (G protein subunit gamma 11)
- SLC3A1 (solute carrier family 3 member 1)
- ERAP1 (endoplasmic reticulum aminopeptidase 1)
- TMSB15A (thymosin beta 15A)
- TTC3 (tetratricopeptide repeat domain 3)
- DAPK1 (death associated protein kinase 1)
- TXNIP (thioredoxin interacting protein)
- TM7SF2 (transmembrane 7 superfamily member 2)
- DEFB1 (defensin beta 1)
- HOXA5 (homeobox A5)
- VNN1 (vanin 1)

Down-regulated or lower (115):
- ABCE1 (ATP binding cassette subfamily E member 1)
- ACOT7 (acyl-CoA thioesterase 7)
- AKR1B10 (aldo-keto reductase family 1 member B10)
- AREG (amphiregulin)
- BCL2A1 (BCL2 related protein A1)
- BIRC5 (baculoviral IAP repeat containing 5)
- CCDC86 (coiled-coil domain containing 86)
- CCL19 (C-C motif chemokine ligand 19)
- CCNA2 (cyclin A2)
- CCNB1 (cyclin B1)
- CCNF (cyclin F)
- CD24 (CD24 molecule)
- CD320 (CD320 molecule)
- CDC20 (cell division cycle 20)
- CDC6 (cell division cycle 6)
- CDK1 (cyclin dependent kinase 1)
- CDKN3 (cyclin dependent kinase inhibitor 3)
- CEACAM1 (CEA cell adhesion molecule 1)
- CHEK2 (checkpoint kinase 2)
- CKS1B (CDC28 protein kinase regulatory subunit 1B)
- CKS2 (CDC28 protein kinase regulatory subunit 2)
- COTL1 (coactosin like F-actin binding protein 1)
- CRABP1 (cellular retinoic acid binding protein 1)
- CSE1L (chromosome segregation 1 like)
- CXCL12 (C-X-C motif chemokine ligand 12)
- CXCL13 (C-X-C motif chemokine ligand 13)
- CXCL8 (C-X-C motif chemokine ligand 8)
- DDX10 (DEAD-box helicase 10)
- DKC1 (dyskerin pseudouridine synthase 1)
- DKK1 (dickkopf Wnt signaling pathway inhibitor 1)
- DLEU1 (deleted in lymphocytic leukemia 1)
- DNAJC9 (DnaJ heat shock protein family (Hsp40) member C9)
- DTL (denticleless E3 ubiquitin protein ligase adapter)
- EIF5 (eukaryotic translation initiation factor 5)
- ENPP2 (ectonucleotide pyrophosphatase/phosphodiesterase 2)
- EPCAM (epithelial cell adhesion molecule)
- EREG (epiregulin)
- FABP5 (fatty acid binding protein 5)
- FASN (fatty acid synthase)
- FCN1 (ficolin 1)
- FEN1 (flap structure-specific endonuclease 1)
- FGFBP1 (fibroblast growth factor binding protein 1)
- FGFR2 (fibroblast growth factor receptor 2)
- FOSL1 (FOS like 1, AP-1 transcription factor subunit)
- FSCN1 (fascin actin-bundling protein 1)
- GCLM (glutamate-cysteine ligase modifier subunit)
- GINS2 (GINS complex subunit 2)
- GRPEL1 (GrpE like 1, mitochondrial)
- GRWD1 (glutamate rich WD repeat containing 1)
- HBB (hemoglobin subunit beta)
- HBEGF (heparin binding EGF like growth factor)
- HMBS (hydroxymethylbilane synthase)
- HMGB2 (high mobility group box 2)
- HMGCS1 (3-hydroxy-3-methylglutaryl-CoA synthase 1)
- HPRT1 (hypoxanthine phosphoribosyltransferase 1)
- HSPD1 (heat shock protein family D (Hsp60) member 1)
- IGFBP4 (insulin like growth factor binding protein 4)
- IGHM (immunoglobulin heavy constant mu)
- IPO5 (importin 5)
- JPT1 (Jupiter microtubule associated homolog 1)
- LIPG (lipase G, endothelial type)
- LTF (lactotransferrin)
- MAD2L1 (mitotic arrest deficient 2 like 1)
- MAK16 (MAK16 homolog)
- MALL (mal, T cell differentiation protein like)
- MCM2 (minichromosome maintenance complex component 2)
- MCM4 (minichromosome maintenance complex component 4)
- MRPS12 (mitochondrial ribosomal protein S12)
- NCAPD3 (non-SMC condensin II complex subunit D3)
- NME1 (NME/NM23 nucleoside diphosphate kinase 1)
- NOP16 (NOP16 nucleolar protein)
- NR1H2 (nuclear receptor subfamily 1 group H member 2)
- ODC1 (ornithine decarboxylase 1)
- P2RX5 (purinergic receptor P2X 5)
- PAICS (phosphoribosylaminoimidazole carboxylase and phosphoribosylaminoimidazolesuccinocarboxamide synthase)
- PDLIM1 (PDZ and LIM domain 1)
- PHLDA2 (pleckstrin homology like domain family A member 2)
- PLK1 (polo like kinase 1)
- PNP (purine nucleoside phosphorylase)
- POLE2 (DNA polymerase epsilon 2, accessory subunit)
- POLR1G (RNA polymerase I subunit G)
- POU4F1 (POU class 4 homeobox 1)
- PPIF (peptidylprolyl isomerase F)
- PRC1 (protein regulator of cytokinesis 1)
- PTGDS (prostaglandin D2 synthase)
- PXMP2 (peroxisomal membrane protein 2)
- RFC3 (replication factor C subunit 3)
- S100A2 (S100 calcium binding protein A2)
- S100A9 (S100 calcium binding protein A9)
- SCARB1 (scavenger receptor class B member 1)
- SEH1L (SEH1 like nucleoporin)
- SLBP (stem-loop histone mRNA binding protein)
- SLC25A37 (solute carrier family 25 member 37)
- SLC5A6 (solute carrier family 5 member 6)
- SLC7A5 (solute carrier family 7 member 5)
- SNRPD1 (small nuclear ribonucleoprotein D1 polypeptide)
- SRGN (serglycin)
- SRM (spermidine synthase)
- STAR (steroidogenic acute regulatory protein)
- SUV39H1 (SUV39H1 histone lysine methyltransferase)
- TACC3 (transforming acidic coiled-coil containing protein 3)
- TCL1A (TCL1 family AKT coactivator A)
- TCTN1 (tectonic family member 1)
- TFRC (transferrin receptor)
- TIMM17B (translocase of inner mitochondrial membrane 17B)
- TRIP13 (thyroid hormone receptor interactor 13)
- TUSC3 (tumor suppressor candidate 3)
- TXNL4A (thioredoxin like 4A)
- TYMS (thymidylate synthetase)
- UBE2C (ubiquitin conjugating enzyme E2 C)
- UBE2S (ubiquitin conjugating enzyme E2 S)
- UCHL3 (ubiquitin C-terminal hydrolase L3)
- UCK2 (uridine-cytidine kinase 2)
- XPO7 (exportin 7)
- YKT6 (YKT6 vesicular SNARE protein)

Gene set: LJP007 HT29 24H-NVP-TAE226-1.11
